Gene set: CPC020 HA1E 6H-BRD-A50774520-10.0
Species: Homo sapiens
Database: Enrichr library LINCS L1000 Chem Pert
Set type: genes differentially expressed after treatment with a drug or compound
Resource: https://clue.io/

Up-regulated or higher (94):
- CDH3 (cadherin 3)
- HSPH1 (heat shock protein family H (Hsp110) member 1)
- BSPRY (B-box and SPRY domain containing)
- BCR (BCR activator of RhoGEF and GTPase)
- APOC1 (apolipoprotein C1)
- DOCK6 (dedicator of cytokinesis 6)
- KDM4B (lysine demethylase 4B)
- GTPBP1 (GTP binding protein 1)
- CDHR1 (cadherin related family member 1)
- ZNF783 (zinc finger protein 783)
- DVL1 (dishevelled segment polarity protein 1)
- ZNHIT2 (zinc finger HIT-type containing 2)
- PTK2B (protein tyrosine kinase 2 beta)
- ZNF79 (zinc finger protein 79)
- ZNF586 (zinc finger protein 586)
- CTF1 (cardiotrophin 1)
- CSF2RA (colony stimulating factor 2 receptor subunit alpha)
- BHMT (betaine--homocysteine S-methyltransferase)
- GABRR2 (gamma-aminobutyric acid type A receptor subunit rho2)
- C5 (complement C5)
- ASRGL1 (asparaginase and isoaspartyl peptidase 1)
- DBH (dopamine beta-hydroxylase)
- ZNHIT3 (zinc finger HIT-type containing 3)
- CA4 (carbonic anhydrase 4)
- NFATC3 (nuclear factor of activated T cells 3)
- MMP1 (matrix metallopeptidase 1)
- UMPS (uridine monophosphate synthetase)
- RFC2 (replication factor C subunit 2)
- KCNMA1 (potassium calcium-activated channel subfamily M alpha 1)
- WASHC3 (WASH complex subunit 3)
- PXMP2 (peroxisomal membrane protein 2)
- NUP62 (nucleoporin 62)
- CPA4 (carboxypeptidase A4)
- ERLIN1 (ER lipid raft associated 1)
- ZNF787 (zinc finger protein 787)
- APOE (apolipoprotein E)
- INTS1 (integrator complex subunit 1)
- ELAVL1 (ELAV like RNA binding protein 1)
- PHGDH (phosphoglycerate dehydrogenase)
- KCNQ2 (potassium voltage-gated channel subfamily Q member 2)
- HLA-DRA (major histocompatibility complex, class II, DR alpha)
- CPD (carboxypeptidase D)
- RAD50 (RAD50 double strand break repair protein)
- HSD17B11 (hydroxysteroid 17-beta dehydrogenase 11)
- CNTN1 (contactin 1)
- MELK (maternal embryonic leucine zipper kinase)
- MAPRE3 (microtubule associated protein RP/EB family member 3)
- RBM15B (RNA binding motif protein 15B)
- ARID4A (AT-rich interaction domain 4A)
- ADH5 (alcohol dehydrogenase 5 (class III), chi polypeptide)
- CCNH (cyclin H)
- MNAT1 (MNAT1 component of CDK activating kinase)
- GAA (alpha glucosidase)
- GPD2 (glycerol-3-phosphate dehydrogenase 2)
- ARID1A (AT-rich interaction domain 1A)
- JAK1 (Janus kinase 1)
- SYNGR3 (synaptogyrin 3)
- KXD1 (KxDL motif containing 1)
- TRIM13 (tripartite motif containing 13)
- KNL1 (kinetochore scaffold 1)
- PLCE1 (phospholipase C epsilon 1)
- CCDC22 (CCC complex scaffolding subunit CCDC22)
- EML3 (EMAP like 3)
- FPGS (folylpolyglutamate synthase)
- PLXNB2 (plexin B2)
- ZNHIT6 (zinc finger HIT-type containing 6)
- IGHM (immunoglobulin heavy constant mu)
- MTHFD2 (methylenetetrahydrofolate dehydrogenase (NADP+ dependent) 2, methenyltetrahydrofolate cyclohydrolase)
- RHO (rhodopsin)
- SLC27A3 (solute carrier family 27 member 3)
- C2CD5 (C2 calcium dependent domain containing 5)
- ANP32A (acidic nuclear phosphoprotein 32 family member A)
- HSP90B1 (heat shock protein 90 beta family member 1)
- EIF6 (eukaryotic translation initiation factor 6)
- SFRP1 (secreted frizzled related protein 1)
- DAZAP2 (DAZ associated protein 2)
- CENPC (centromere protein C)
- LDB3 (LIM domain binding 3)
- ARF6 (ARF GTPase 6)
- NREP (neuronal regeneration related protein)
- FAM149B1 (family with sequence similarity 149 member B1)
- PMAIP1 (phorbol-12-myristate-13-acetate-induced protein 1)
- EZH2 (enhancer of zeste 2 polycomb repressive complex 2 subunit)
- PSMB5 (proteasome 20S subunit beta 5)
- CCL25 (C-C motif chemokine ligand 25)
- DICER1 (dicer 1, ribonuclease III)
- DNMT1 (DNA methyltransferase 1)
- HDAC6 (histone deacetylase 6)
- NOSIP (nitric oxide synthase interacting protein)
- TFDP1 (transcription factor Dp-1)
- PNLIPRP1 (pancreatic lipase related protein 1)
- ALPK3 (alpha kinase 3)
- CCND1 (cyclin D1)
- RENBP (renin binding protein)

Down-regulated or lower (76):
ABCE1, ACOX1, ADD3, AFM, ALDH9A1, ALDOA, ALG6, ANAPC5, AOAH, ARID5B, ATP2A3, ATP6V0E2, ATXN2L, CACNA1I, CALM1, CANT1, CD24, CD320, CDC14B, CDK2, CDKL3, CDKN1C, CFLAR, CLEC1B, CLIC4,
CNTNAP1, COCH, COX7A2, CPA2, CPNE3, CYSLTR2, DCK, DKK4, ELK1, ELOC, ENPP1, ETF1, ETV5, FMO2, FUT9, GORASP2, GTF2E2, GTF2H2B, GUCY1B2, HLA-DRA, ICAM1, IGFBP1, IQCH, ITCH, ITGB5,
ITGB6, KCTD5, LRPAP1, LYRM1, MPP3, MYO1F, NRCAM, NRXN2, OR10J1, PDIA6, PLEKHH3, POU3F2, PPIB, PPIC, PPID, PRSS23, PTPN13, RGS2, RPN1, SPAG7, SSBP2, STAMBP, TEFM, TMEM230, TP53BP1,
XBP1
